Organism: Homo sapiens
Source: CM4AI KOLF21J CRISPRi Gene Perturbation Atlas, Harmonizome

Up-regulated genes (243):
INHA, SLC26A4, TRIM15, PTH1R, PPAT, PSME4, TXNRD1, CALCA, ITGB1, TSPAN8, BTNL3, TNMD, RHAG, VGLL4, OR52E6, FAM221B, SUGP1, SOCS2, FAM76B, PADI2, LILRB3, NR1I3, AANAT, ARSF, CDC20B,
SLC25A43, KRT72, ZSCAN5B, ZNF32, LDHAL6B, FGG, POU2AF1, BMP3, EXTL3, TRPV3, GSDMC, PCDHGC3, C2orf66, MAS1, RNASE11, MCF2L, CAPNS2, SCRT2, CEP83, GPR149, KCNS2, ADAP2, CLCF1, SMIM38, RGS11,
ANKRD61, GP1BB, NAA25, TMCC3, IRGM, EDN1, RAB33B, SH2D6, TACR2, CLEC4C, PSMD14, TBX5, HAMP, HTD2, PARP16, ADAM2, ANKS4B, HLA-DMB, LRRC46, MSL2, GCOM1, SPDEF, P3H3, C8orf90, NHERF4,
TNFSF15, ZNF705D, SOX10, NYNRIN, IL19, NAT16, ADAM7, UGT2A1, LSM14B, HSD3B2, ZNF696, FAM240B, LGI1, MYOT, HUS1B, ALPK2, GABRD, DRP2, TUG1, ZNF345, EXOSC5, ROPN1, BSX, GNAT2, PTPN13,
ZFP28, KCNK7, WNT16, NRIP2, PRKAR2A, ESCO1, C9orf43, PCGF6, LPA, NKX6-2, KLHL6, ZC2HC1B, CRHBP, CAMK1G, MIOX, GNA15, ANKRD40CL, PHOX2A, LIX1, ULBP3, OR5H2, DNAJC16, CXCL16, TRIM73, FYRD1,
ACER1, CRH, LYPLA2, HSPB6, MARK4, CABCOCO1, PANK1, SLC35B4, SAMD11, ZNF396, HASPIN, TRIM50, IL12A, LDLRAD1, TMEM271, MYO1G, TAFA3, CD1C, MCM10, CRTAM, PRR15L, PSD2, BEST3, PAX6, QDPR,
TAS2R13, DMP1, TAS2R46, ACSL5, SHTN1, ASGR2, NPIPB15, TMPRSS3, DSTN, BACH2, LDB1, CNTN2, CHAT, BDKRB1, CRACDL, HAT1, CAPN15, H3-7, MTX2, TXNL4A, C9, H2BK1, TUBGCP4, SERPINB3, IRF8,
PLEKHG7, MAP1LC3B, LZTS3, LACTBL1, PLA2G10, ONECUT3, GNL3, RGPD1, CD86, KCNA1, S100A14, CYP21A2, SPRR1B, KLF3, GPRC5D, CCL18, ENTPD8, ABCA8, PDIA2, TBX21, UGT2B7, CFAP99, NOD2, TEX12, BIRC3,
ANGPTL4, MYPN, EQTN, CARNS1, TOMM20L, OR8D4, CCDC154, FAM216B, FRMD1, FUT3, SGK1, SPATA18, KCNA2, LURAP1L, IFI16, GFI1B, GJC2, BACH1, HMGN4, NPIPB9, ARHGAP15, CYP3A43, RNF227, NT5C3A, ZG16,
NUP133, KISS1, GSTA1, GPRASP3, SLC28A2, U2AF1L4, ZFR, F7, PTGS1, SUGP2, CFAP54, FOXI2, LATS2, PATE2, CHRNB3, PTGER2, IL16, ATP13A5

Silenced gene: MED29
